Gene list: Met KO mouse GSE55490 sample 1485
Species: Mus musculus
Database: Enrichr library Gene Perturbations from GEO
Study: GSE55490
Set type: genes differentially expressed after knockdown, knockout, mutation or overexpression of the named gene
Resource: http://www.ncbi.nlm.nih.gov/geo/

Up-regulated or higher (354):
1700048O20Rik, 2410024N13Rik, 4833422C13Rik, 5430411C19Rik, Grp, 7330403C04Rik, 9530009G21Rik, AA987161, Abcg2, Acer3, Ackr1, Adamtsl3, Adgrd1, Adgrf5, Adgrg1, Adgrg6, Adgrl4, AF357355, Agmo, AI503316, AI504432, AI607873, Angptl1, Angptl7, Ankrd12,
Ano1, Anpep, Ap1s3, Apod, Apol7c, Aqp7, Arhgap20, Arhgdib, Arhgef26, Arl14ep, Arrdc3, Arrdc4, Asns, Aspn, Atp11c, Atp5mk, Atp8b1, Avpr1a, B330016D10Rik, B3gnt5, BC023105, Bclaf3, Bend7, Bet1, Bmp5,
Btbd10, C1s1, C3, Ca4, Ca8, Calcrl, Casp8, Ccl17, Ccl9, Ccr7, Cd24a, Cd38, Cd53, Cd55, Cd59a, Cdh19, Cdk5rap1, Ceacam1, Cept1, Chic1, Chordc1, Chrdl1, Cldn1, Clec4e, Cnn1,
Col8a1, Cpe, Csf2rb, Csf2rb2, Cth, Ctsc, Cxcl13, Cxcl9, Cybb, Cytip, Cytl1, Cyyr1, Dbf4, Dcbld2, Dcn, Dgkb, Dhrs9, Dnm3os, Dpep1, Ebf1, Ecscr, Ednra, Ednrb, Efemp1, Emcn,
Enkur, Enpp3, Entpd1, F11r, F3, F630111L10Rik, Fabp4, Fabp7, Fam111a, Fbxl7, Fgf7, Fgl2, Fhl5, Flnb, Flt1, Fmo2, Fmod, Fnbp1l, Fndc3a, Fxyd5, Gbp4, Gcsh, Gdap10, Gdpd3, Gimap6,
Gjc3, Glrx, Gm10484, Gm10551, Gm9927, Gnrh1, Gpm6a, Gpr4, Gpr52, Gvin-ps3, Gvin1, Gvin4, H2-Aa, H3c15, Hacd2, Has2, Hcn4, Hmgn5, Hspbap1, Ifi202b, Ifi203, Ifi205, Ifi211, Ifi47, Ifit1,
Ifit3, Igf2bp2, Iigp1b, Il13ra1, Il18, Il1b, Il2rg, Il33, Il6, Iqcb1, Itga1, Itga6, Itgb4, Itgbl1, Jam2, Kcnj13, Kcnj2, Kcnmb1, Kera, Kitl, Krt76, Lactb2, Lama4, Layn, Ldb2,
Lilrb4b, Lipo1, Lmod2, Lonrf3, Lrrc8b, Lrrtm3, Lum, Ly6a, Ly6c1, Ly86, Ly96, Lyve1, Lyz1, Lyz2, Macir, Meox2, Mfap5, Mgat4a, Mgp, Micu3, Mir103-2, Mir125b-1, Mir125b-2, Mir155, Mir15a,
Mir15b, Mir16-1, Mir17, Mir18, Mir186, Mir19a, Mir19b-1, Mir20a, Mir221, Mir222, Mir224, Mir24-1, Mir29a, Mir30a, Mir30b, Mir30c-2, Mir350, Mir505, Mir532, Mir687, Mir92-1, Mir99a, Mirlet7c-1, Mirlet7d, Mirlet7f-1,
Mmd2, Mme, Moxd1, Mpp7, Mpzl2, Ms4a1, Mustn1, Myh11, Myoc, Nbeal1, Nedd4, Negr1, Ngp, Npy1r, Tec, Nrp2, Nup35, Lnpk, Ociad2, Olr1, Or2k2, Or8b53, P2ry10, P2ry10b, P2ry14,
Pcp4l1, Pde9a, Pdgfd, Pdgfra, Pdss1, Pecam1, Penk, Perp, Phf11d, Phxr4, Plek, Plet1, Pln, Plscr1, Plscr2, Pnet-ps, Postn, Pparg, Prg4, Prkch, Procr, Prr13, Prxl2a, Psmg2, Ptgs2,
Ptprm, Rab39b, Rapgef5, Rasgrp3, Rassf9, Retnla, Riok2, Rmdn1, Rnf139, Rsad2, Samd9l, Sap30, Sbspon, Cd36, Scn7a, Sele, Selp, Sema3d, Serpina3n, Serpinb2, Serpinb9, Sfrp5, Skap2, Slc15a2, Slc25a32,
Slc4a7, Slc7a11, Smoc2, Sncg, Snora16a, Snora19, Snora3, Snora44, Snora73b, Snord104, Snord73b, Snord85, Xdh, Sp100, Sparcl1, Spata4, Spock3, Srgn, Stap1, Stat4, Stmn2, Stxbp5l, Stxbp6, Sycp1, Tasor,
Me1, Tecrl, Tgtp1, Thumpd3, Timp4, Tll1, Tm4sf1, Tmeff2, Tmem100, Tnfsf10, Tnmd, Trim30a, Tspan13, Ttc39b, Uba6, Ubash3b, Ucp2, Vcan, Wfdc17, Xpo1, Zdhhc2, Zfp119a, Zfp40, Zfp51, Zfp518a,
Zfp52, Zfp58, Zfp758, Zfp960

Down-regulated or lower (246):
1700049E17Rik1, 1700091H14Rik, 2610042L04Rik, 4930466F19Rik, 4930578G10Rik, 4933409K07Rik, 5031410I06Rik, Abhd14a, Acta1, Actc1, Adck1, AI837181, Aldh2, Amy2a4, Amy2a5, Ankrd1, Anxa3, Arhgef12, Atp2a1, AY036118, Bhlhe40, Btbd35f12, Btbd35f2, Btbd35f5, Ccdc8,
Ccl19, Ccn1, Ccnd1, Ccnd3, Cdc42ep5, Cebpb, Clmp, Col26a1, Cxcl3, Cyp3a44, Dag1, Ddah2, Dnah7b, Ehd2, Eif1ad6, Eif1ad7, Entpd4, Eps8l1, Fhl3, Fkbp5, Fos, Frem1, Fscn1, G530011O06Rik, Gas1,
Gm10340, Gm10375, Gm10406, Gm10409, Gm10670, Gm14632, Gm14819, Gm16405, Gm20747, Gm20806, Gm20809, Gm20815, Gm20831, Gm20852, Gm20854, Gm20865, Gm20917, Gm2192, Gm2237, Gm2888, Gm3020, Gm3173, Gm3373, Gm3500, Gm3636,
Gm3642, Gm3696, Gm3892, Gm3893, Gm4297, Gm5622, Gm5796, Gm5797, Gm5859, Gm5891, Gm7609, Gm8267, GMCL1L, Gnas, H2ac4, H6pd, Heyl, Hspg2, Ier2, Igdcc4, Inf2, Irf2bp2, Jund, Kdm6b, Klf9,
Klra5, Krtap20-2, LOC100048884, Map3k6, Meg3, Mgarp, Mir27a, Msantd5f6, Mup2, Mup3, Mup6, Mup7, Myh4, Mymk, Myog, Nckap5l, Nfkbie, Nmnat2, Nnmt, Nppc, Nr1d1, Nr4a1, Nrep, Obox3, Obox5,
Obox7, Olfml2a, Olfml2b, Or10a3n, Or10ag59, Or10ak11, Or10ak16, Or10al2, Or14c39, Or14j5, Or14j6, Or1ad8, Or1j10, Or1j11, Or1j14, Or1j18, Or1j19, Id3, Or2aj4, Or4a77, Or4f52, Or4k36, Or4p22, Or51a25, Or51v14,
Or52e19, Or5ac21, Or5b124, Or5d39, Or5d41, Or5h23, Or5p61, Or5p63, Or5p64, Or5p73, Or5p78, Or5p81, Or5w11, Or5w22, Or8k24, Or9m2, Per1, Popdc2, Pramel39-ps, Pramel55, Prr5, Pvalb, Rarres1, Rhbdf1, Rhoh,
Rprl2, Rps21, Rps27l, Rps29, Rtn2, Saa3, Slc16a3, Slc39a14, Slc7a8, Sly, Snord115, Snord116, Socs3, Sowahc, Sp140, Speer1m, Speer3, Speer4d, Speer8-ps1, Spry1, Srsy, Ssty1, Ssty2, Ssxb9, Tnfaip3,
Tns2, Tnxb, Trf, Unc45a, Usp2, Vmn1r-ps79, Vmn1r112, Vmn1r114, Vmn1r117, Vmn1r118, Vmn1r126, Vmn1r132, Vmn1r139, Vmn1r142, Vmn1r143, Vmn1r148, Vmn1r149, Vmn1r151, Vmn1r152, Vmn1r155, Vmn1r157, Vmn1r158, Vmn1r159, Vmn1r179, Vmn1r2,
Vmn1r20, Vmn1r216, Vmn1r246, Vmn1r34, Vmn1r93, Vmn2r28, Vmn2r30, Vmn2r33, Vmn2r34, Vmn2r35, Vmn2r37, Vmn2r42, Vmn2r48, Vmn2r51, Vmn2r75, Vmn2r84, Vmn2r85, Vmn2r86, Zbtb16, Zfp600, Zfp998
